Gene set: Radotinib_SNU-1
Species: Homo sapiens
Database: Harmonizome dataset Tahoe Therapeutics Tahoe 100M Perturbation Atlas
Description: Radotinib perturbation in SNU-1 cell line (Tahoe Therapeutics)
Set type: drug perturbation
Association: gene-drug perturbation associations by differential expression of gene following drug perturbation
Measurement: gene expression by RNA-seq

Increased expression (100):
PKM, MINDY2, CITED2, SCD, ERO1A, ANXA1, TMSB4X, ADAM10, MKI67, KIF5B, LOC112694756, EEF1A1, POTEF, RPS6, EZR, ECT2, EEF2, BNIP3, HSPA8, ZNF292, RHOA, NAV2, RPL3, HNRNPA1, CNOT6L,
RLF, SSBP2, PABPC1, NCOR1, CENPF, FXR1, RSL1D1, ASXL1, PPP2R2A, SIK3, ARID2, HNRNPU, SHC1, YWHAE, WDR43, NCAPD2, KPNB1, PPP3CA, TAC4, MAP4K5, TPX2, EVI5, MORF4L2, QKI, MXI1,
NAMPT, HSPA5, PHLDA1, ERC2, PGK1, FAM162A, RHEB, LDHA, DYRK1A, TOP2A, RAD21, BMP2K, EIF1, SPRY2, STAT1, RNF145, TFG, KDM3A, GOLGA4, NCKAP1, TMEM41B, UBE2D3, ASPM, RPS4X, TPR,
RACK1, PRKRIP1, PLK2, FAM91A1, KMT2E, EGLN1, MATR3, HOOK2, GARS1, USP3, SF3B2, LOXL3, EPRS1, HNRNPF, KIF13A, NUP58, WAC, KHDRBS1, PAQR3, HJURP, RIOK3, GOLM2, IPO7, MEF2A, SPRY4

Decreased expression (100):
PDE4D RBMS3 PDE4B B3GALT1 AHNAK CPED1 EFNA5 UBC EGFR INPP4B RPS27A ENOX1 IMMP2L SLC1A3 VCL CAMTA1 SLC38A2 KLF3 MYOF HDAC9 INTS6 CACNB4 LRPPRC CAMKMT S100A6
ITSN1 RPL9 TBC1D22A SAMD4A RPL23 TEAD1 TPT1 SFPQ MTHFD1L ASCC3 DSCAM LPP SENP6 KLC1 PRELID2 SMAD3 ARMH4 GALNT5 TMSB10 ASPH SLC7A1 LARS1 FHIT SEMA3A TJP1
ZMYND8 GOSR2 FNIP1 AGAP1 NFIA RPS23 ZNF106 TRMT11 MLIP RFC3 ABTB2 MYL6 GLI3 HS2ST1 RBFOX2 AMOTL2 SPTAN1 PBRM1 GCNT1 DNAJC3 IRS1 RPL18 RPS12 TBCA ANXA2
ABCA5 WSB1 TMEM165 AEBP2 CCDC138 NT5C2 FNDC3A PDE10A RPLP2 CFH CTTN RPL12 RRAS2 FHAD1 PHACTR2 FN1 ATXN1 PPM1L RPS21 KDM4C HNRNPA2B1 FGFR2 HIVEP2 AKAP9 CTIF
